Organism: Homo sapiens
Source: CM4AI KOLF21J CRISPRi Gene Perturbation Atlas, Harmonizome

Up-regulated genes (250):
ANGPT2, RHOBTB3, TAS1R2, TK2, UGT1A8, HSPB3, SLC35A1, RAB37, FFAR4, ADH1A, SERINC4, LGSN, FGF23, LRRC70, LRRN2, ASCL1, NHLRC2, LRRC3C, TMX1, MMP12, EIF4G1, AMDHD1, BEND2, DNAAF6, POF1B,
SLC36A2, RAB44, LAPTM5, C6orf58, C20orf202, GATA2, H4C15, ATOH8, TRAF3IP3, ETFBKMT, RASA2, PSORS1C1, PLA2G12B, MCHR2, ASB10, ETNPPL, CA6, GBX2, HBA2, SIGLEC14, PTBP3, PCDHGB4, NLRP5, HMX1, NPIPB15,
GALR2, SEC14L3, UBE2U, PEBP4, TTC9, TM2D3, RENBP, ABCA13, TMEM229A, IL12A, HSF4, SKOR2, SLC25A15, NKPD1, PLCD4, ERVW-1, PCDHA3, HLF, CLEC19A, ELAVL4, OLFM4, SBK3, COPZ2, IFNL4, SH2D5,
GNRH2, OR52E5, PIK3C2G, TMEM270, SERPINB5, NUGGC, SIGLEC11, SYCP2, MAGEA12, DNAAF1, F2R, CPO, PTH1R, GRIN2A, FAM81B, MAP3K7CL, MGAT4D, GHRH, NHLRC4, MECR, ADAMTSL2, FYB1, WDR45B, H2BC8, PSEN1,
HSPB9, VN1R1, DOK2, KAZALD1, BIRC3, EFCAB3, APOC4, SPDYC, PPFIA3, BMP7, CORO2A, TXNDC8, PEAR1, NUDT22, ATXN7L3B, EHF, CPEB2, CTSE, CBLIF, CELF3, RTL5, PRMT9, FETUB, MICAL3, DUSP26,
CD8B2, FCGR2B, HEPACAM2, ROPN1L, ZC3H6, AGRP, MIOX, C12orf71, IL21R, FBXO40, SLC6A18, RSRC2, GSTT2, C2CD4A, CNR2, RRAD, ZNF491, C17orf78, CD8A, NT5DC4, ZBTB16, ZNF426, SLC6A2, CS, TCN1,
SCN9A, TPP2, SLITRK1, STMN4, POU5F1, CFAP97D2, SLC24A5, SS18, NKX2-5, TCF23, OR5A1, PEX11B, DMBT1, IL17B, SNTN, TAC4, FH, ETV3L, CLEC4D, SPINK4, H2BC18, SCN8A, OOSP3, TAGAP, ALOXE3,
CMPK2, POU3F2, DIPK1C, CFAP54, EPHB3, SLC1A7, CTSB, SFTPD, XCL1, NEMF, MEP1A, SFTPB, SMCO1, SPATA31H1, PARVG, TMEM116, LOC107986768, FOLR1, UBE2Q2, ENPP1, ZNF91, CHRFAM7A, RAPGEF1, GLTPD2, ADAMTS20,
SAMD15, DNAAF8, SCARA5, CARD16, GOLGA6A, OTUD6A, SMIM35, DNPH1, TAS2R10, MRLN, METTL22, TUBGCP2, PRDM9, CATSPERT, DMRTC1B, LOC124904411, CHIT1, GSTT4, TNIP2, CLEC7A, DRD2, DMTN, LY96, TERF2IP, SETD3,
CRX, CD5L, RNASE6, SLC12A3, MDFIC2, SRPK3, MRGPRE, FAM240C, ZNF750, SLC6A19, GATA1, CATSPER3, GOLGA6L4, USH1G, MCM2, DYNAP, MZB1, SDE2, DAPP1, KIAA1958, NHLRC1, IL18, RUFY3, RSPH10B, BMPR1B

Silenced gene: FAM216A
